BRD-K77681376_2-morpholino-N-((4-nitro-1H-benzo[d]imidazol-2-yl)methyl)-9-(thiophen-3-yl)-9H-purin-6-amine_HT29_6.0_h_10.0_um
Homo sapiens, Harmonizome dataset LINCS L1000 CMAP Signatures of Differentially Expressed Genes for Small Molecules

Set type: small molecule perturbation
Association: gene-small molecule associations by differential expression of gene following small molecule perturbation
Measurement: gene expression by L1000 assay

Increased expression (69):
FOLH1, CKB, DEPP1, ITGA4, CD99, DNTT, ACTR2, NREP, MAGEA6, ITGBL1, MME, ACP5, DNM1, IFITM3, CTSZ, FLOT1, TMSB15A, ACOT7, TNNT1, IER3, AEBP1, APLP2, TUSC3, KCNS3, TCF4,
CD38, POLR2E, F11R, 1060P11.3, STS, LEF1, RNF130, PFKM, GADD45B, FOS, IGFBP2, SCARB2, RUBCNL, EGR1, PSPH, TPD52, MFAP2, EIF5A, LRRC15, SLC26A2, HAPLN1, RPRD1A, COL11A1, PSMB9, HES1,
MMP11, HLA-DQB1, EPCAM, MAGEA3, NHERF1, COMP, EFEMP1, SORD, INHBA, LUM, THY1, ASPN, ATF3, ADA2, COXFA4L2, ENO1, SULF1, LTA4H, DCN

Decreased expression (145):
ACBD3 ADIPOQ ADNP AKR1C1 AKR1C2 AKR1C3 ANXA10 ARPC5L ATP1B1 AURKA AUTS2 BMP4 CANT1 CCNA2 CCNF CDC123 CDC25A CDC25B CDCA4 CDK7 CDKN1B CEBPA CHERP CKS2 DBF4
DCLRE1C DDX28 DDX39A DKK1 DNAJB1 DUSP6 EED ELF4 FABP4 FOSL1 FOXJ3 GABPB1 GATA2 GNE GPX2 GRWD1 GSPT2 GTPBP4 HNMT HOMER1 HOXA5 HPGD HSPA14 HSPA1A HSPA8
HSPH1 IDI1 IGFBP4 INPP1 ISG20L2 IST1 JMJD6 KANK1 KIAA0485 KIN KLHL21 KPNA2 LARP4B MAFF MARCKS MCM10 MED17 METTL18 MGLL MSANTD2 MYC NAA38 NET1 NFIB NGDN
NIBAN1 NOP16 NOP56 NOTCH2NLA NQO1 NRIP1 NUFIP1 NUP50 NUP62 NUP98 NXT1 PCNA PELO PFKFB3 PFKP PHLDA1 PLK1 PPARG PPIF PTGS2 PTX3 RAE1 RBM15 RGS2 RIOX1
RNF139 RNF4 RPP38 S100P SACS SASH1 SCAF8 SEPHS1 SERPINB5 SFRP1 SLC20A1 SMAD3 SOX9 SPRY2 SUV39H1 TAF1D TAF9 TASOR2 TCERG1 TCN1 TEX10 TFF1 TFPI2 TGFBR2 TGFBR3
TIMM9 TIMP4 TIPARP TIPIN TLE1 TM4SF1 TMEM11 TNPO1 TOB2 TSC22D2 TSKU TWNK TXLNA UCP2 UMPS WAPL WEE1 YTHDF1 ZFP36L1 ZNF22
